MET_knockout_252_GSE30651
Homo sapiens, Enrichr library Kinase Perturbations from GEO

Study: GSE30651
Set type: genes differentially expressed after knockdown, knockout, mutation or overexpression of the named gene
Resource: http://www.ncbi.nlm.nih.gov/geo/

Up-regulated or higher (300):
AAMP, ABCB4, ABCB6, ACAA1, ACP2, ADAM17, ADK, AHSG, AKR1A1, ALAD, ALDH2, ALDH3A2, ANTKMT, AP1AR, AP1M1, APLP2, APOF, AQP9, AREL1, ARF1, ATAD3A, ATG2A, ATP5IF1, ATP5PD, ATP6V1E1,
BAG1, BCL7A, BGN, BRK1, BRMS1, BROX, BSCL2, BZW2, C5, CACTIN, CAPN5, CCND1, CCPG1, CD81, CD9, CDC14B, CHD8, CIB1, CIB2, CLEC4G, CLU, CMTM3, CMTM4, COPA, COPE,
COQ2, COX10, COX15, COX18, CSNK1E, CSRP2, CTDNEP1, CYB561D1, CYP4A22, CYP8B1, CYTH3, DAG1, DCAF15, DCAF7, DCN, DDX28, DECR1, DEGS1, DESI1, DHRS7B, DHX32, DMAC1, DNAJB2, DNAJC3, DPM2,
DPP6, DPP7, DUS1L, DYM, ECH1, EDEM2, EDNRA, EIF3I, EIF3L, EIF4EBP1, EIF4H, ELOF1, EMD, EPHX2, ESRP2, ETFDH, EXD2, FAH, FAM185A, FBXO4, FBXO6, FHIP1B, FHIP2A, FKBP9, FLII,
FMO1, GAB1, GATC, GFUS, GIMAP6, GLG1, GMPR2, GNA13, GPX1, GRHPR, GRINA, GRN, GSPT1, GTF2F2, GTF3C4, GUK1, H2AC11, H2AC20, HADHB, HDAC2, HFE, HINT2, HJURP, HSD17B8, HYCC1,
ING4, INO80C, INTS14, IRAG1, ISY1-RAB43, ITIH1, JAGN1, JMJD8, KDSR, KRTCAP3, LAMC1, LIN54, LITAF, LMNB2, LRG1, LRP10, LZTR1, MDH2, MECR, MERTK, MFGE8, MIEN1, MIER2, MIF, MOGS,
MRNIP, MRPL10, MRPL17, MRPL2, MRPL38, MRPL46, MRPL58, MRPS17, MRPS34, MTMR1, MTRF1, MTSS1, MUM1, MVB12A, MYO9B, NAP1L4, NAXD, NCAPH2, NCOA1, NIPSNAP1, NMT1, NPR2, NRAS, NSDHL, NUP210,
NUS1, NXN, OGFR, P2RY6, P4HB, PARK7, PCGF5, PCNX1, PCSK7, PDP2, PHB2, PIH1D1, PIK3C3, PIP4K2A, PIP5K1A, PLOD3, PNPO, POGLUT1, POLDIP2, PON1, POP7, PPM1B, PPM1K, PPP2CA, PPP3CB,
PRELP, PRMT3, PRRC2B, PSKH1, PSMA5, PSMC2, PSMC4, PSMD4, PSMD8, PTDSS2, PYGO2, RAB31, RASIP1, RCAN3, RELL1, RENBP, RFC2, RIN3, RMND1, RNF19A, RPS6KA1, RRAGC, RSAD1, RTF2, SAP30L,
SATB1, SBDS, SCAMP1, SCAMP2, SCARF1, SELENOH, SEMA4A, SERPINF1, SERTAD2, SH3GL1, SIN3A, SIRT3, SLC16A9, SLC19A1, SLC19A2, SLC22A1, SLC25A28, SLC25A45, SLC25A47, SLC29A3, SLC35E3, SLC48A1, SLC6A12, SLC7A5, SMARCD2,
SPECC1L, SPON2, ST3GAL6, STARD5, STAT3, STRIP1, SUDS3, SUGP2, SUPV3L1, SURF4, SUZ12, SYS1, TALDO1, TAP2, TBC1D22A, TGFBI, TGFBRAP1, TIMD4, TLCD4, TLK1, TM2D2, TMEM147, TMEM176B, TMEM42, TMT1B,
TNFAIP1, TRAM1, TRAP1, TRMT1L, TSC2, TSEN15, TSNAX, TUFM, TUT7, TXNDC5, TXNL4B, UBAP2, UBE2E2, UBLCP1, UBXN1, VAMP3, VAMP4, VCP, VPS28, YWHAB, ZBTB5, ZER1, ZNF282, ZNF32, ZSCAN12

Down-regulated or lower (300):
MICU2, ZDHHC14, CD82, C1orf50, NUDT16L1, TIFAB, MED22, AHCY, RPP25L, TRIM41, TMEM14C, BTBD1, DHX36, ZFAND2B, F7, TECR, STIM1, NUB1, FAM162A, BLCAP, TTC4, SRSF11, SPSB2, PLRG1, MAGOH,
DGKQ, TEK, CRYL1, RUFY1, GANAB, GAPDHS, SPG7, KLHL9, SYPL1, ATL2, UGT2B7, SERPIND1, SERBP1, CDH1, HAGH, CDK5, THSD1, RTN4RL2, CADM1, LASP1, PEMT, NKRF, NDUFS8, SDF4, BOLA3,
TMEM63A, ATP5MF, IL21, NFIB, COQ9, RAP2C, NDUFS7, PPP1R2, AK2, DPM3, INPP5A, CYB561, THOC6, MAP2K4, SH3BGRL3, LGALS9B, PPP1R37, TCEA3, EMG1, VPS33A, GLS2, CARHSP1, SLCO2A1, KHK, OAZ1,
DHRS11, ALG3, WDR5, SFXN1, SCNN1A, AP4B1, TMEM218, RBPMS2, TMEM192, PTGR3, MRPS35, PSMD10, HTR6, RARRES2, S100A13, RHOU, TFIP11, ESCO2, DAZAP2, PRXL2A, ISCU, TOMM6, FIS1, CMPK1, HNRNPC,
RPL9, BLOC1S1, ETHE1, EIF2B2, TMEM86B, SAT2, TRIAP1, MIEF1, KLHDC3, MPND, APPL2, NUCB1, TM6SF2, SRP9, C12orf57, TMED3, TF, RNF141, CTNNBIP1, TIMM10B, SLC38A3, TADA1, HEXA, TIMM22, PPP1R16A,
PJA1, RILPL2, PDIA6, CD47, AKT1S1, NDUFB6, GM2A, EMCN, SLC4A1AP, IGBP1, ETFB, ZMYM5, GTF3C1, DYNLRB1, CYP2F1, ETF1, SGPL1, REEP3, EIF4A2, PPP1R8, AK3, CAMK2N1, GRSF1, OR1J2, CBLC,
TRAPPC12, LRIG1, PDHA1, KRT8, C2CD5, HSPB8, SIL1, LRRC41, SUPT5H, IPO5, TAFAZZIN, ELOC, CFI, PSMC5, SCYL1, EIF2S3, ZNF512, SYAP1, ZRANB1, COX14, RRP9, TST, UBL5, RTCB, CPT2,
NDUFC1, GID8, LAPTM4A, TCP1, UQCRC2, IGSF5, HSBP1, SETD6, CYP4V2, PSEN2, COG2, AP2M1, AZGP1, MRPS12, ARL6IP4, LAMP2, NTPCR, C2CD3, SOD1, IFT38, NDUFA12, BCAP29, LPXN, NIPA2, CLDN12,
PHAX, PSMG1, IRF2, USP22, ECHDC2, ANKRD46, VPS16, PLA2G12B, VKORC1, TRMT2A, UQCR11, TMEM9, CD1D, UBA2, C8A, BCAT2, UTP11, DPP4, YTHDF2, MRPS23, ATP1B1, ASCC1, SETD1A, TMEM230, ARFRP1,
EIF2AK1, FEZ2, MAPK14, ABCF3, MYO18A, MYL12A, MRPL40, IFT27, OPTN, ARSG, RANBP1, HNRNPL, SLC31A1, RPS16, MCTS1, DOLK, SERPINF2, PSMB4, DENND6B, EHD3, PXMP2, BANF1, NAXE, MRPS21, BDH2,
DDX1, SMARCA2, TFG, TMEM38B, TRAPPC3, IFI35, C8orf33, ZNF780A, RPS4Y1, ALDOB, AMY2A, QDPR, ASPDH, CMTM6, HINT3, MRPL54, CASK, MOB2, CHRNA9, CIDEB, SLC15A4, SLC35A4, MRPL22, SIK3, REEP1,
ATP5MC1, SETDB1, MRC1, B2M, RPL37A, MTPN, PDIA3, DYNC2LI1, RAB5C, COMMD4, TMEM39A, EIF1B, NME3, TRIM28, TMEM60, YKT6, SLC46A1, CLDND1, EEF1B2, CST3, ATP2A2, ANXA6, NAA80, RPL22, ARF3
